# CRCGN017_MCF10A.WT.HP_24H:P23

Organism: Homo sapiens
Source: Harmonizome dataset Carcinogenome Chemical Perturbation Carcinogenicity Signatures
Set type: small molecule perturbation
Association: gene-small molecule perturbation associations by differential expression of gene following small molecule perturbation
Measurement: gene expression by L1000 assay

benzo[k]fluoranthene 33.66 um perturbation at 24 h in MCF10A.WT.HP (Carcinogenome)

Increased expression (388):
PEX11A, PPARG, GARRE1, OLFML2B, MAMLD1, DNAJB14, SLC37A4, TIPARP, FBXO34, ELF2, NID2, COMP, STXBP3, RHOBTB1, FBXO3, PROS1, FUBP3, CEMIP2, GUCY1B1, TBPL1, ZNF143, ZNF562, SLC25A16, AGR2, LIPT1,
ARID4A, RNF111, AGL, MTREX, PPM1B, TXNRD1, PLSCR1, SACM1L, SCYL3, SUCO, TVP23B, LAMTOR3, TMEM106B, HNRNPH2, WIF1, ZNF813, KDM3B, NKAPD1, BET1, TRMT61B, RABGEF1, ENPP4, CHUK, KIN, TBC1D12,
DET1, GHR, CREB5, ATG2B, CTSO, TMEM165, SHPK, EEF1AKMT3, ANAPC10, ACE2, ZNF571, TEX30, CFAP69, METTL1, ZNF329, PRPF18, KRABD4, BICRAL, SPIN2B, TRAPPC11, METTL18, SLC17A2, NAA16, RLF, USP6NL,
SMURF2, ZNF260, TMEM50A, PSMA2, PIGV, COA3, LYRM1, NME5, CHD1, HABP4, VIPAS39, UBQLN2, ACADSB, ALG11, S100PBP, NOTCH2NLB, TAF5, CRNKL1, EIF4ENIF1, CETN3, ANXA7, SEC24B, MEAF6, ABCC5, LACTB2,
HERC6, DHX29, ASPA, WDR11, SMNDC1, TOGARAM1, PLA2G12A, NUP153, LDHC, BACE1, NUP58, SRP54, GPN3, ABRAXAS2, C1GALT1C1, N4BP2L1, ZNF267, PIBF1, DNMBP, EPS15, GET1, UBE4A, ZNF451, GIN1, AIRIM,
WDR37, LTN1, GCC2, E2F6, PEX7, TDRD12, TIMM8A, NAP1L2, GLOD4, PLXDC2, SECISBP2L, FAM234B, THAP10, NUP54, BLTP3B, RDH14, SLCO4C1, RINT1, RIOK2, BTAF1, NEMF, HERC1, TSFM, ARMCX5, CLMN,
IL1B, CCT6B, ZNF529, GSPT2, GOLGA8N, ACSM3, NEDD4, ARMC8, ZNF302, RBM22, EIF4E, JARID2, TENM4, CRY1, WDR3, OXSR1, ZNF443, SLC5A6, DERA, UCHL3, POLR2B, HERC3, IFIT5, GNAI1, CRYZ,
GSAP, ZCCHC8, EFNB2, ARHGEF12, TSPAN31, RBM7, REV1, CDADC1, CENPU, ZNF197, TCEAL1, LRRC17, BCL7B, NUDT11, DCK, VRK1, SEC22A, TTC33, ZNF606, ANKMY2, FBXL5, WWC3, TRAPPC4, TENT5C, PHF8,
TXNDC9, UNC50, ASAH1, TGDS, DUSP11, AGO1, RAB11FIP2, SOCS5, NLK, SLC16A4, TRMT1L, NUDT19, HGSNAT, SALL1, OARD1, CPEB3, STAU2, VPS13A, CCP110, EHHADH, UFM1, ASCC3, ZBED8, ENC1, RBM48,
INTS12, PTPRD, ZNF248, AGA, CUL2, RSF1, UTP3, SLC16A7, SNRNP27, USP6, AP3S2, UFL1, MAN2A2, SCAF8, RFPL2, WDR47, TRIM52, CENPC, LSM6, RSBN1, LAMTOR5, SNX6, LPGAT1, HOXA10-HOXA9, MTRF1,
CLPX, BBS4, ZBTB35, RBPJ, FOXO4, PEX3, TAX1BP1, TRIM24, SGMS1, STAMBP, HAUS3, C2CD2, FAM13B, GPATCH8, TMEM38B, MAP9, TLR4, SLC35A1, DPY19L1, PDS5B, OTUD4, NUP133, LPIN2, MED7, RB1CC1,
ISCA1, TTI1, TRIM8, ANKRA2, ADAM9, SLK, CNKSR3, ZNF85, IL21, RBM28, VPS41, GABPB1, INSIG2, MAGEH1, CILP, SECISBP2, TRIM37, ADO, ELMO2, ZNF506, CGRRF1, SLC17A1, GNG11, ZNF184, MTARC1,
RSAD2, PKIA, RAPGEF2, XPA, ADH5, LGR5, GNG10, HIVEP1, PHKB, MSANTD2, IPO13, UBE2D1, GOLGA8F, ZNF26, CAB39, MFF, MMUT, CEP15, SETD6, SMC3, SLC9B2, ZNHIT6, ADRB2, OBI1, SIGLEC15,
KAT2B, PAK1IP1, IFI44L, SYNE1, CNNM4, CELF2, SETX, SFRP4, PSMA4, CHIC2, ITGB3BP, DPY19L4, SLC25A14, UBL3, LRIG2, HMOX1, ODR4, APPL1, ABI3BP, IFT88, GTF2H5, ALMS1, BBIP1, DIP2A, GCLC,
SSH1, TTC12, GALNT11, AREL1, RAP2C, GOLGA6L9, LCMT2, SLC38A6, PTS, OTUD3, NEO1, TSNAX, DDX60, MS4A5, ZNF518A, MRPS10, MCM9, YRDC, LDAF1, DICER1, YPEL5, RHOT1, GSTCD, BPGM, MGA,
TEFM, STAM, FGL1, NPY5R, TBC1D15, MYLIP, CDK8, ST6GALNAC2, HOXC10, RPS6KC1, THUMPD1, LYPLA1, MN1

Decreased expression (546):
ANXA2, FPGS, MT2A, ETFB, GFUS, PLK1, TUBB6, PFN1, CCT5, ECH1, KIF14, RPS6KA1, PLOD3, NT5DC2, TUBA4A, AKT1, PUF60, MVP, OXA1L, TKT, DDIT4, HSPB1, ABCF3, STUB1, SEC61A1,
STXBP2, TFDP1, SMARCB1, EXOSC4, PSMC3, COG4, LOC112694756, SLC7A5, SHC1, MRPL12, CARMIL1, TUFM, AMDHD2, TRAP1, BCKDK, NR2F6, GPS1, RANGAP1, EIF4G1, CALR, FLNA, BAD, NPDC1, RPL8, DUS1L,
KIF2C, SCAP, ILK, NABP2, PAFAH1B3, ARFIP2, NCLN, CNN2, RGS2, AURKB, U2AF2, RPS6KB2, MAP2K2, KDELR1, MTA1, PAF1, ARHGDIA, CLTB, RNF126, MGAT4B, PSMD2, APEH, MYBL2, TOLLIP, CBX8,
KMT5A, AAMP, PLD2, HRAS, POLR2E, CNOT3, CDC20, ZYX, CDK2AP2, HSF1, NAA10, NUDC, DNAJA3, TOMM40, PSMD9, PNKP, BOP1, HACD3, RPL18A, TSSC4, NAP1L4, HGS, HSPD1, EFNA3, NFKBIA,
CARM1, SORBS3, ABCB8, ST6GALNAC4, IFRD2, FDXR, SCARB1, IKBKG, CRK, AXIN1, VAT1, TLE5, PNPLA6, MYBBP1A, PRPF31, GPAA1, CLK3, MCOLN1, MYDGF, P4HB, GPC1, CLN6, GNAI2, CDK6, PRMT1,
SMARCD2, TP53, ARFRP1, TMEM214, PPP6R1, CSK, TNIP1, MT1X, POLR2I, UQCRC1, STAP2, CBX4, DNM2, BID, CASZ1, MRPL4, SLC25A1, GAS2L1, RAB3A, EIF4EBP1, SAE1, TWF2, PLEKHJ1, SUPT6H, MRPS16,
FLOT2, CABIN1, ERCC2, CAPN15, FBXL6, YWHAE, EEF1A2, ESRRA, ACTN4, DGAT1, NIPSNAP1, UNC119, DUSP9, BET1L, SCRIB, BAK1, PTDSS2, ATP5F1B, RPS6KA4, RIC8A, CCT7, RNF31, COQ4, ZNF768, SBNO2,
NAB2, TIMM44, DAPK3, MAN1B1, MLST8, PRMT5, ARMC6, VAV2, MAGI1, PML, BSG, ADAM15, MRPS2, VEGFB, ADISSP, CDT1, AP2S1, COL17A1, ZFTRAF1, IL17RA, ANKFY1, ASAP1, ENO1, EHMT1, ATP5F1D,
GRINA, GYS1, DHX30, UBE2S, DEF6, PKP3, ETHE1, ASF1B, ATP6V0C, ARL6IP4, NT5C, WDR18, PIP4K2B, SLC35C1, PSMD3, PRICKLE3, KIF22, SF3A2, SYMPK, CDKN1B, GSDMD, EDC3, FAH, AAAS, MNMIP1,
ZNF787, TLCD3A, DBN1, EVL, LAD1, MXD3, VARS1, GADD45GIP1, EPS8L2, ECSIT, ZNF219, LMAN1, BFAR, RBBP9, ZDHHC24, ANKZF1, H1-10, STX5, TMEM115, CDC42BPB, ARHGEF16, BIRC5, GTPBP6, AP2M1, ZNF747,
GPT, ACAA1, PES1, HNRNPUL1, C1QBP, DAZAP1, TTLL12, OAZ1, SPAG7, PODXL2, DBNDD1, DCAF10, PLOD1, CDK9, AKT2, DRG2, SLC25A10, CLASRP, EEF2, SRMS, DDX54, SPOUT1, CANT1, BAG1, ZNF358,
CLPTM1, NDST1, CPTP, PRKCD, PIK3R2, TRIM28, USP13, FAAP100, RFXANK, MICALL1, MADD, DOHH, TMEM259, TUBGCP2, RBM38, PLIN3, E2F4, PPP1R13L, XAB2, HSPG2, RBM42, AATF, SLC43A3, OXTR, POLD1,
PPP4C, CA2, SLC6A8, DDX19B, UNKL, NCS1, TSPAN4, VDAC2, TRABD, RFC2, FSCN1, NPLOC4, SIRT7, TCOF1, STIP1, PNPLA3, SH3GL1, ARMC7, TOP6BL, BRMS1L, PRRC2A, MAZ, INF2, PPP2R1A, FABP5,
MECR, VRTN, CBX2, POTEF, SOWAHC, TRPV4, LPO, PDLIM7, MTA2, CYBRD1, INPPL1, NUCB1, PKN1, THOP1, RAB5C, RAC2, KHSRP, LRP5, CDC37, NRBP1, TRIM25, CS, ZC3H3, TELO2, MZT2A,
EFNA4, CRYGC, MST1R, HMGA1, LASP1, CEP131, MRPL30, ERAL1, CENPB, SLC6A11, MRPS18B, LPCAT1, HLX, SDHB, EIF2B5, ISOC2, POLD4, UBE2M, SLC52A2, OGFR, CHD3, FAM174C, SNAPC2, GMPPB, RXYLT1,
RUVBL2, CLIP2, CDIPT, LOC114841035, PSD4, PYCR3, S100A9, GAMT, SLC2A4RG, DPP3, PSME2, GATD3, PLXNB2, SGTA, DCAF15, PVR, IER2, COL18A1, CLUH, MAPK3, IRF3, SZRD1, WDR1, TGFBR2, GIPC1,
TRMU, LMF2, PACS1, PRB4, RAB3D, HSPBP1, TLN1, GAA, SNX17, LIMK2, PRKX, USF2, MPDU1, MAN2B1, NADSYN1, EPHA1, TSR3, DDX51, ADGRE5, EIF4H, POLRMT, ANXA8L1, GTF2F1, MBOAT7, MRPS34,
NKX2-8, HSP90AB1, CTTN, ENG, CSF1R, PGLYRP1, LAGE3, TPRA1, TRMT2A, CREB3L4, KCTD20, PITPNM1, RPS9, PAGR1, LRRC37A3, ACADS, TBL3, KITLG, PRSS21, PARVB, KRT14, FZD2, SKA1, ACY1, IRAK1,
MPST, MRPL37, SLC1A5, AUP1, CEBPA, CDCA3, AURKAIP1, NFKBIL1, TMEM39B, FAM50A, CARS1, MCCC1, PTOV1, HMG20B, EIF3I, ZBTB17, QPRT, MAB21L2, PABPC1, GMPPA, SMIM40, GNB2, ZNF282, HS6ST1, DTX2,
ACOD1, PRB2, BBC3, SREBF2, SNRPA, PTMS, CPSF1, ZNF428, PLEC, MEX3D, GPD2, CHURC1-FNTB, TNNT1, EMC9, NDUFA9, PPP1CA, RPS5, PRH1, SNX15, GPR161, PCYT1A, LRRC42, DHX38, CHAF1A, SDF4,
TMED9, MRPS7, CC2D1A, P2RX4, TBC1D22A, SMG9, STRN4, HSD17B10, UBTF, PPP5C, ARHGAP35, VDR, OGFOD3, FOXM1, MED15, ABCD1, CENPX, SAC3D1, MMACHC, SMU1, ARFGAP2, VPS72, ZFPL1, NAPSA, AKIP1,
CD320, PTBP1, SAMD4B, BAG6, KCNK10, ATP13A2, DYNC1H1, AQP5, POU2F2, CCT8, RASSF7, RPLP2, SLC8B1, VAC14, EIF3CL, PSAT1, IGFBP2, CCNP, ARIH2, SPHK2, EGR1
